Perturbed factor: FOS (DataSet_03_079)
Organism: Homo sapiens
Source: KnockTF
Method: differential expression after knockdown or knockout of a transcription factor or cofactor; direction is not given

Most changed genes, in the source's order (500):
FGF13, CA2, CLIC3, AGR3, BST2, CAB39, IL20, H2BC4, NELL2, PSENEN, CXCR4, BLNK, SCUBE2, ZBTB6, HINT3, RAI14, YPEL3, TFF3, H2AC17, H4C8, AKR1C3, C14orf132, FRAT1, TPRA1, EGR2,
MBOAT1, IFI6, PRPS2, KCNE4, ANKRD36B, VAV3, CALB2, SLC7A11, H3C6, WASHC4, EXOC2, MARK2, H2AC8, PCDH8, PSAT1, VASP, FAM107B, HOXC6, GCNA, SERTAD3, DNAJC17, MUCL1, NHSL3, NR1D2, HHEX,
NFKBIZ, PSMB8, RFNG, LMTK3, CAB39L, SLC16A6, CNDP1, ADAM2, PLPP3, SECISBP2L, STRADB, ENC1, GPX3, CTSD, GALC, ASPSCR1, H4C5, PRDX5, TGIF2, SERPINI1, RHOBTB1, MEIG1, MIR34A, HPDL, PGR,
HLA-B, H3C2, CRISP3, HIBADH, TRIM23, UBE2M, SNAPC1, LMNB1, KBTBD3, LRSAM1, P2RX5, GEMIN5, H1-2, ELMO3, DUSP4, HES4, RLN2, CHI3L2, H2BC21, UBE2S, PPP4C, EXTL2, ANTKMT, BRD2, SYBU,
SELENBP1, RRAGB, SLC35F2, FHL2, ABCC5, ORC1, DYNLRB2, RBMXL1, LRP8, KLHDC10, RPS6KA3, PLEC, WWP1, PIGO, MALT1, RTN3, KRT6A, CHAC1, MCM6, ARRDC4, HMCN1, LRRC8A, TXNDC16, SGO2, MLST8,
ACBD3, LDHC, UBE2E2, CAV1, GPAT3, KLHL13, CHIC2, ARHGEF16, PUS7, SPEM1, TMEM192, USP20, POLQ, LOC374443, KLF10, PUSL1, LIN7B, EEF1A2, DHRS7B, THRB, MGC16275, IRF9, TAF1D, SLC33A2, ZNF251,
RRS1, PLIN3, INPPL1, LIAS, GBP3, SAMD9, WSB1, GNB2, RABAC1, POLR1G, IFI27, PRMT3, PELP1, KLC2, ARPC4, APOD, UBE2QL1, EGR1, ABCB10, TMEM109, IL32, H2AC6, BEX4, SVBP, ANP32E,
CYP4B1, ARL5B, RAD51AP1, PNRC2, TCN1, TNFRSF12A, CTAGE11P, ATP2A3, DDX6, DGAT1, NME3, LRRC45, CNNM3, SAMD8, RILPL2, IGSF5, PCP4, GPCPD1, SERTAD1, SDC4, ZNF708, ARHGDIA, CCR3, BAD, LENG1,
VGLL4, HLA-C, CLMB, KBTBD4, ID1, MAPK3, DPF2, H3-3A, DIRAS3, TMEM160, NYNRIN, OPRPN, PLEKHH1, PCBP3, OAS2, PPM1E, DHPS, AGPAT2, PRMT7, NLK, USP19, TXNIP, TOM1, NFE2L3, OR2C1,
FOXA1, NCKAP1, BNIP3L, RAMP3, NAGK, JUND, PPID, TIMP3, LAMP3, UBE2L6, NKAIN1, FSD1, GLUL, VTCN1, PABPN1, SYN3, GPD2, RGS17, KRT76, IL24, CCDC159, CCDC106, CDH1, RAB31, LTC4S,
PPP1R3D, NBPF4, IGF1R, COXFA4L3, EGR3, MMP9, SOX11, CLDN3, H2BC17, EIF3C, NAPA, MYO5C, LNP1, IFI44, PINK1, FHL1, USP35, SRM, ELOVL2, FAT1, SOD2, ELP2, MAFF, PRAMEF10, KRCC1,
BMS1, BSG, DONSON, CLPTM1, PMAIP1, NR1H3, FBXW4P1, MTO1, RBBP5, GFRA1, LOC284648, RBM39, MTR, C2orf68, BDKRB2, NCKAP5, SELENOO, IGF2R, CALCR, SCAMP1, FOS, LMO2, DDN, CC2D2B, ST6GALNAC2,
NAT10, DLST, QPRT, FFAR2, S100A16, SLC2A11, SCAND1, FAHD1, ADGRD2, CTF1, ZNF670, MTA1, ATP13A2, S100P, MOSPD2, GPR87, EPB42, TESK1, JAGN1, CNOT8, DNAJC2, GPR143, SLC9A7, STT3A, SPTA1,
PAQR6, SELL, PHF23, TLX1, HSPBAP1, SLITRK6, HAPLN1, STC2, LAMC1, NFXL1, DROSHA, SDF4, ARC, PDZD11, DARS2, ARHGEF6, PFAS, SEMA4B, AMD1, BIK, OR6W1P, CENPA, ELAPOR1, PCSK2, PSD3,
PLPP4, DNAJB4, LOC339803, TMEM150C, KAT2B, GTF2F1, PIK3CB, SPSB2, DDX55, CBX7, METTL5, FNBP1, IGFBP2, SGPP1, SLC75A1, ZNF785, PTDSS1, RRP15, ZKSCAN4, CPAP, SRFBP1, DHX58, PCK2, IP6K2, PIAS4,
NMI, GPR21, MATR3, GDAP1, IGFBP6, ATP6V0B, OVOL1, SRRM2, ZSWIM4, CST2, ANKRD13D, SAT1, SNRNP200, MUC1, PLEKHO1, H2BC11, BPGM, LIF, ATXN7L3B, RBM14, PROC, PLD3, RBM3, STARD7, ATG4D,
CHAC2, G0S2, CIMIP2A, DRAM2, ANKRD12, WASL, ATP8B2, ALPP, PLPP2, MCAT, SEMA3C, ZFYVE1, RNF213, IPO4, C9orf40, CRIP2, BARD1, PYGL, PLCB4, MALAT1, ZNF749, PRKCZ, GNA14, DMKN, LIG1,
LOC154761, MATCAP2, HAAO, DEDD, ADCK5, YPEL5, BRI3BP, OXCT1, BANF1, IFITM1, MANEAL, TIPE2, NBEA, GEM, TCL1B, SULF1, ERBB2, SLC38A11, UBN1, CPE, ZFAND2B, ZNF641, BTG2, BCL9L, AFAP1L2,
AZGP1, DRD1, GNB3, SPN, HOMER1, IL17D, MED1, VGF, ING2, STX5, ROM1, RCN1, NLRC5, ACCS, XPOT, DNMT3B, FMR1, FOXO4, SOX2, PRR15, HYAL1, NPC2, RRAGD, RAB27B, TMEM123,
GRB14, HSD3B1, ZNF700, ZNF365, MYO16, NAGPA, PCNX3, THOC6, METAP2, SORT1, TET1, TSGA10IP, MYO18B, PLEKHF2, RET, COL4A5, ZNF185, FHOD1, PSMG1, MIX23, ELF1, COL3A1, NOTUM, TM7SF2, DCUN1D2
